Drosha Cleavage Micrornas Substrates GSE93650 2
Homo sapiens, Enrichr library RNAseq Automatic GEO Signatures Human

Study: GSE93650
Set type: genes differentially expressed between conditions of a GEO RNA-seq study

Up-regulated or higher (250):
ABLIM1, AC127070.1, AC255361.1, ACER2, ACTA2, ADAM19, ADAMTS17, ADAMTS7, ADGRG6, ADGRL3, AEN, ALDH1A2, ALDH1A3, ALG1L1P, AMACR, AMER1, AMPD3, ANK1, ANK2, APBA1, ARF4, ARK2N, ATF5, ATL3, ATOH1,
BBS10, BMP1, BTG2, C11orf96, C3orf70, CCDC69, CCND2, CDC42SE2, CDKN1A, CEMIP2, CILK1, CLDN1, CMTM4, COL4A5, COLGALT2, CPE, CPOX, CPT1B, CRLF3, CTSO, CUL9, CYFIP2, CYP2U1, CYP4F30P, DCBLD2,
DDB2, DEPP1, DOCK4, DPYSL3, DSC3, DYSF, E2F5, E2F7, EDA2R, ELOVL2, ENC1, ERLIN2, FAS, FAT4, FHOD3, FLT3, FNDC5, FOCAD, FOXC1, FOXP2, FRMPD2, FUCA2, GABBR2, GBE1, GGACT,
GLRB, GNG10, GP1BB, GPM6A, GPR137B, GPR37, GREB1L, GSS, GUCY1A2, H1-0, H4C9, HDAC3, HHAT, HIPK3, HMCN1, HOXA1, HOXA9, HOXB6, HS6ST3, IFNGR1, IGDCC3, IGSF1, IGSF10, INA, INIP,
INPP5D, INSIG1, KCNE2, KDM5B, KIAA1549L, KIF13A, LAMA3, LAMC1, LIF, LIN7A, LONRF3, LRRC17, LTBP1, MACROH2A2, MAPK11, MAPK8IP2, MARCHF3, MAT1A, MCL1, MEGF10, MET, MEX3B, MEX3D, MFHAS1, MFN2,
MGAM, MOXD1, MRAP2, MYO1A, NAGA, NELL2, NEO1, NEXMIF, NPFFR2, NR2F1, NUAK1, OLFM1, OTUD1, PAM, PAN2, PAQR9, PCCB, PCDH10, PCDHGC4, PCLO, PCTP, PDE4B, PGAP6, PHF7, PHLDA3,
PHPT1, PHYH, PHYHIPL, PIAS3, PIGZ, PLEKHA8, PLK2, PPIP5K1, PPP6C, PRKCB, PRRG1, PRTFDC1, PSMD10, PTGFRN, PTPRJ, PTPRM, PYGO2, R3HDM2, RAB15, RAB29, RAPGEF2, RGL1, RIPPLY2, RMI2, RNF144A,
RNF150, RNF4, RORB, RP11-298I3.5, RP11-57K17.1, RPRM, RRAGD, SAMD4A, SAMD9, SCN4B, SESN1, SESN2, SFRP1, SHROOM3, SIPA1L2, SLC2A3, SLC35F1, SLC36A1, SLC8A3, SLC9A2, SLITRK3, SNAP91, SOX21, SOX6, SPATA18,
SPOCK1, SSPN, ST6GALNAC5, STAT3, STAT4, STX12, SVEP1, SYNE1, SYNM, SYP, TCF24, TES, TESC, TFPI2, TGFB3, TIGD2, TIMCC, TIMM17A, TLE4, TMCC3, TMCO4, TMEM121B, TMEM158, TMEM163, TMEM200C,
TNFRSF10B, TNFRSF10D, TP53I3, TP53INP1, TPBG, TRAK2, TXNIP, UBE2H, ULBP2, UNC5C, USP40, WASF3, WBP1LP2, YES1, YPEL5, ZBTB47, ZHX3, ZIC1, ZMAT3, ZNF106, ZNF280B, ZNF451, ZNF614, ZNF804A, ZSWIM5

Down-regulated or lower (250):
AARS1, ABCB6, AC026248.1, ACTG1, AHNAK, AKT1S1, ALDOC, ALG2, AMBN, AMD1, ANXA2, AP000936.1, AP2B1, APC2, APEX1, AQP3, ASMTL, ASS1, ATP13A3, ATP1A1, ATP1B1, ATP5PF, ATRN, BAG3, BCL11A,
BET1, BICD2, BLMH, BRI3BP, BSCL2, C16orf46, C5orf15, C9orf78, CAMKK1, CBL, CCDC57, CCDC85B, CEMIP, CENPS, CERK, CERS4, CFAP119, CHCHD10, CIAO2A, CISD3, CKMT1A, CNOT6, COL1A1, COL1A2, COL5A1,
CRABP2, CRACR2B, CRIPT, CRKL, CRLS1, CRY1, CTXN1, CYB5R5, DCN, DICER1, DLEC1, DNAJC9, DYNC1H1, EBNA1BP2, EFNA3, EIF5A2, EZR, FADS1, FAM120C, FAM234A, FGFRL1, FHOD1, FKBP2, FLNA, FLVCR1,
FXYD6, GALNS, GCLM, GFPT1, GGCT, GIPC3, GLI2, GLIS2, GNB1L, GRAMD1A, GTF3C5, H2BC5, HES4, HK2, HLCS, HMGN4, HMOX1, HOXC6, HSD17B1, HSPA1B, IDS, JAKMIP1, KCNAB2, KCNJ8, KCTD15,
KHSRP, KIAA0319, KIF1A, LAMA5, LDHA, LNP1, LRP11, LRP8, MACROD1, MAMLD1, MANF, MAP1A, MAP1LC3B, MARVELD2, MAST1, MAST3, ME1, MEGF6, METTL1, MIDEAS, MIDN, MLLT11, MLST8, MMP2, MNT,
MORN4, MPP2, MPRIP, MSRB1, MTF1, MTMR9, MTND1P23, MYC, MYLK4, NDC1, NDUFB10, NF2, NFYC, NIP7, NQO2, NRAS, NSFL1C, NSMF, NUDT21, NUS1, NXPE3, ODF2, ORAI2, PACSIN2, PAFAH1B2,
PAK6, PALM3, PANX2, PARP2, PCDH12, PCOLCE, PCYT1B, PDE4A, PDIA4, PER2, PIK3R2, PIR, PKNOX2, PLEC, PLIN3, PLTP, PNP, PODXL, POM121, POM121C, POMK, PPARGC1B, PRKAR1B, PRR13, PRR3,
PTGES3, PTS, RAB11FIP1, RABL2A, RABL2B, RAC3, RAD54L, RASA4B, RIN2, RIPOR3, RND2, RP11-19G24.1, RP11-315D16.2, RP11-503N18.5, RP11-598P20.3, RP11-613M10.9, RPL32P3, RPL7P57, RTKN, S100A10, SAMTOR, SAPCD2, SCAMP4, SCARF2, SCN4A,
SEC24A, SELENOI, SEMA3G, SH3BP1, SHANK3, SHISAL1, SLC22A16, SLC25A13, SLC25A22, SLC39A14, SLC39A4, SLC39A6, SLCO4A1, SNRPD2, SORL1, SOX12, SPATA33, SRM, SRRM4, SSR1, ST3GAL1, SYNGR2, TACC3, TAF13, TERF2IP,
TERT, TIMP2, TLCD1, TMEM39A, TMEM41B, TMEM52, TMPO, TNFRSF13C, TOMM7, TPCN1, TRIM16, TRIM9, TSHZ3, TSPAN7, UBAC1, UNC119B, UNC5B, VEGFB, VPS33A, ZNF584, ZNF629, ZNF652, ZNF653, ZNF778, ZNG1C
